Gene list: PDK2
Species: Homo sapiens
Database: Harmonizome dataset LINCS L1000 CMAP CRISPR Knockout Consensus Signatures
Description: pyruvate dehydrogenase kinase, isozyme 2. This gene encodes a member of the pyruvate dehydrogenase kinase family. The encoded protein phosphorylates pyruvate dehydrogenase, down-regulating the activity of the mitochondrial pyruvate dehydrogenase complex. Overexpression of this gene may play a role in both cancer and diabetes. Alternatively spliced transcript variants encoding multiple isoforms have been observed for this gene. [provided by RefSeq, Dec 2010] (NCBI Entrez Gene Database, 5164)
Link: https://ncbi.nlm.nih.gov/gene/5164
Set type: gene perturbation
Association: gene-gene associations by differential expression of gene A following perturbation of gene B
Measurement: gene expression by L1000 assay

Increased expression (250):
S100A9, S100A8, LCN2, CXCL8, CDKN1A, CASP10, SERPINB2, KRT14, ECM1, IFI6, HSPA6, XIC, CEACAM6, IFI27, GJA1, S100A12, HSPA2, SCGB2A1, ADD3, CXCL1, ADM, ATF3, RHOB, PELI1, TCN1,
IFI44L, PAPSS2, IFIT1, KLK5, SLC39A8, CEMIP, SLPI, TUFT1, IFI44, PDZK1IP1, TUBB2B, PIP, DIPK1A, IVNS1ABP, AQP3, SCGB1D2, HBEGF, HMOX1, CASP7, KLK10, KLF6, SCGB2A2, CLEC2B, IFITM3, GBP1,
CXCL14, TACSTD2, CHI3L1, EVI2A, RCAN1, SEMA5A, SPINK1, IFIH1, ACSL1, KRT23, PMAIP1, GADD45A, CEACAM5, PLK2, SLC2A3, INHBA, TFPI2, CYTIP, DKK1, CXCL2, PEG10, ALOX5AP, CSTA, IFIT3, BAMBI,
WLS, PERP, KLF2, CD55, ACKR3, SCNN1A, MAL, CALML3, TWIST1, USP18, S100A7, TNFRSF10B, CFB, CITED2, FOSL2, MCL1, RRAGD, TCTA, NDRG1, CCN2, RBMS1, ELANE, ABLIM1, SH3YL1, CHST15,
MME, GAB2, MX2, PXDN, RGS4, STX3, ZDHHC11, GPR137B, ANXA3, DDIT3, LAMB1, PODXL, CYFIP2, LRPAP1, ITGAM, BBOX1, IFITM1, PPP1R15A, CCNA2, EDNRB, STK10, NEU1, ISG15, GSDMB, APOD,
PLAUR, FRS2, TUBB2A, BAZ2B, IL1B, DCN, GPRC5A, SWAP70, RNF167, KLK11, AMOTL2, MAP4K4, SAMD9, IFITM2, SLC31A2, MCAM, GATA6, IFI16, H2BC5, LIMA1, FXYD3, MYOF, MICB, GREM1, FNDC3B,
KLF5, SP140L, CA12, CEACAM1, KCNJ15, S100A2, CHAC1, CXCL3, SLC2A10, CLCA2, PLIN2, CA2, NFATC3, ARAP2, LPIN1, AOC1, FOXO1, RIGI, LAMP3, CTSV, GPM6B, DAB2, HK2, EFNA1, FGFR1,
MAP2K1, PFKFB3, QPCT, CAPN3, CYP1A1, LGALS4, DNAJB6, TNFRSF21, ETS1, SOCS1, CDK5R1, SH3GLB1, NCF2, ZFP36, ZNF395, FAR2, SERPINH1, MAP7, LEF1, SP110, FHL2, ASS1, LTF, PLAT, MX1,
CSRP2, SQSTM1, RAB11FIP1, DACH1, PLEKHB1, AUTS2, EDN1, HBB, GRAMD2B, QDPR, SPRR1B, BCL2A1, MCM2, UCP2, GRN, TIPARP, SCG5, FA2H, WFDC2, NMRK1, ADI1, ALDH7A1, KRT17, MAP1LC3B, PTPRZ1,
BTG1, IL1RN, CRCT1, DEFB1, NEDD9, TLR4, ITGA6, CRABP2, MECOM, RPS27L, MYO1B, RCBTB2, HSPA1A, MMP8, EGR1, RNF128, TPP1, SPRR1A, FRMD4B, TPM4, CRYAB, OXA1L, HLX, OPTN, TRIM29

Decreased expression (250):
RPS4Y1 SERPINF1 ZNF589 MGP OLFM1 ARID4A GATA2 DES PRMT1 XPO7 CES1 DLK1 IARS2 ABCC4 TNS1 EEF1A2 RFC5 IGFBP1 SPARCL1 TSPAN7 EIF1AY TSPYL5 CST3 CXCL9 MYH11
TGM2 ZNF532 RPA3 UGDH CTSZ APOB AKR1C2 A2M AKR1B10 CHMP4A KDM5D PRKCB MAD2L1 HMGB1 TMEM106B HHEX CSRP3 ACKR1 AKR1C1 NEK2 COL4A5 IQGAP2 BLTP2 SKIC8 NIPSNAP2
SUB1 PSRC1 HMBS DPY19L1 STEAP1 FGG CHRDL1 MRTFB NCAPD3 FXYD6 GPX3 CCK PSMD10 ESD PBX1 ELOVL6 PSMB3 DLGAP5 ZBTB16 NFKBIE OIP5 ZBTB35 AHSG COL4A6 IGFBP5
PDE8B PACSIN3 SLC2A4RG DHRS11 IGFBP4 SLC24A3 SLC37A4 CCL19 ID1 ZMIZ1 CD320 PCGF2 SORD GPD1L FECH NPTXR NIBAN1 NUDT11 BAG2 SPTSSA ITIH2 PDLIM3 PLPP1 RIOX2 SELENOP
MEF2C CCL21 APOC2 AURKA EXOSC7 NBL1 FUCA1 NR2F1 ANPEP TRPM4 XK NPM3 NELL1 HMGB2 UBE2S CENPX SHLD2 C1S THSD7A BAD CRIP2 SEPTIN6 TAF15 LTBP4 MRPL12
FHL1 NUCKS1 KLK2 AKAP7 CCNF NUDT1 LMOD1 ASPN GINS1 FGB LGALS1 GPC3 KRT19 GCLC SELENOW NPY1R DBF4 AFP LEPR MYBPC1 THYN1 NUSAP1 ELN SIAH1 MDK
AGPAT5 C1R KIAA0232 AKR1C3 SEC23A MPHOSPH9 CRLF1 IGF1 PPP3CB PLN FADS1 DMAC2L LSM5 ZNF512B CADM1 ISOC2 SRC SLC27A5 TPM2 TGFBI GZMK CNN1 NUP37 HSPB6 ABCC3
COPS7A RPS5 CAPN6 RAD23B ISCA1 RBM38 GGA1 CADPS2 COMMD8 CP DIXDC1 PRELP BID STEAP3 DFFB TMX4 SLCO2A1 TCEA1 NUDT6 PPP1CB SUV39H1 CNOT7 PRIM1 NCAM1 PBK
FGA KLK3 TRAPPC4 SEMA4C IPO5 SERPINA3 KIF2C PAK1IP1 ADARB1 POLE2 FAM216A UBL4A NUP93 FLOT2 LTBP1 USP13 SFRP1 PWP1 ZBTB18 MS4A6A DMTN RELN ABCG2 CUTC CDC42EP4
TMA16 TRIP13 FASTKD3 PEG3 KANK2 AMD1 PRKDC HNRNPA0 ITIH3 ACACA NR1H3 NACC2 LTBP2 CD151 CLEC10A LSM6 MBNL1 NDRG3 RANBP1 THAP11 PXMP2 RPS6KC1 NKX3-1 SMYD2 LBR
